# Drospirenone_NCI-H23

Organism: Homo sapiens
Source: Harmonizome dataset Tahoe Therapeutics Tahoe 100M Perturbation Atlas
Set type: drug perturbation
Association: gene-drug perturbation associations by differential expression of gene following drug perturbation
Measurement: gene expression by RNA-seq

Drospirenone perturbation in NCI-H23 cell line (Tahoe Therapeutics)

Increased expression (100):
- EEF2 (eukaryotic translation elongation factor 2)
- YBX3 (Y-box binding protein 3)
- TMSB10 (thymosin beta 10)
- GRAMD1B (GRAM domain containing 1B)
- HNRNPA2B1 (heterogeneous nuclear ribonucleoprotein A2/B1)
- PABPC1 (poly(A) binding protein cytoplasmic 1)
- MYH9 (myosin heavy chain 9)
- ACTG1 (actin gamma 1)
- EGR1 (early growth response 1)
- PLEC (plectin)
- KRT18 (keratin 18)
- TRIO (trio Rho guanine nucleotide exchange factor)
- RPL37 (ribosomal protein L37)
- SRRM2 (serine/arginine repetitive matrix 2)
- TXNRD1 (thioredoxin reductase 1)
- LOC112694756 (uncharaterized LOC112694756)
- SMAD3 (SMAD family member 3)
- THSD4 (thrombospondin type 1 domain containing 4)
- ADAR (adenosine deaminase RNA specific)
- NONO (non-POU domain containing octamer binding)
- RPL35A (ribosomal protein L35a)
- IGF1R (insulin like growth factor 1 receptor)
- RPL3 (ribosomal protein L3)
- MCL1 (MCL1 apoptosis regulator, BCL2 family member)
- STAT1 (signal transducer and activator of transcription 1)
- RPL23 (ribosomal protein L23)
- CEP250 (centrosomal protein 250)
- ACTN1 (actinin alpha 1)
- KMT2D (lysine methyltransferase 2D)
- CAP1 (cyclase associated actin cytoskeleton regulatory protein 1)
- CPNE1 (copine 1)
- POLR2A (RNA polymerase II subunit A)
- VIM (vimentin)
- HNRNPH1 (heterogeneous nuclear ribonucleoprotein H1)
- NUMA1 (nuclear mitotic apparatus protein 1)
- RPL11 (ribosomal protein L11)
- HNRNPA1 (heterogeneous nuclear ribonucleoprotein A1)
- PTPRF (protein tyrosine phosphatase receptor type F)
- RPS27 (ribosomal protein S27)
- EEF1G (eukaryotic translation elongation factor 1 gamma)
- RNF213 (ring finger protein 213)
- VCL (vinculin)
- YWHAE (tyrosine 3-monooxygenase/tryptophan 5-monooxygenase activation protein epsilon)
- HIVEP2 (HIVEP zinc finger 2)
- KRT8 (keratin 8)
- FLNA (filamin A)
- TLN1 (talin 1)
- HERC4 (HECT and RLD domain containing E3 ubiquitin protein ligase 4)
- UBR4 (ubiquitin protein ligase E3 component n-recognin 4)
- TPI1 (triosephosphate isomerase 1)
- RPS4X (ribosomal protein S4 X-linked)
- HSPA8 (heat shock protein family A (Hsp70) member 8)
- HSP90AB1 (heat shock protein 90 alpha family class B member 1)
- PFKP (phosphofructokinase, platelet)
- YBX1 (Y-box binding protein 1)
- PRELID3B (PRELI domain containing 3B)
- PRKDC (protein kinase, DNA-activated, catalytic subunit)
- NR4A1 (nuclear receptor subfamily 4 group A member 1)
- RPS3 (ribosomal protein S3)
- FKBP4 (FKBP prolyl isomerase 4)
- PRRC2A (proline rich coiled-coil 2A)
- RPL13A (ribosomal protein L13a)
- PPP6R3 (protein phosphatase 6 regulatory subunit 3)
- HSPA9 (heat shock protein family A (Hsp70) member 9)
- NOLC1 (nucleolar and coiled-body phosphoprotein 1)
- ARID1A (AT-rich interaction domain 1A)
- ZYX (zyxin)
- EIF4B (eukaryotic translation initiation factor 4B)
- RAD51B (RAD51 paralog B)
- DIDO1 (death inducer-obliterator 1)
- DYNC1H1 (dynein cytoplasmic 1 heavy chain 1)
- EEF1A1 (eukaryotic translation elongation factor 1 alpha 1)
- RPS19 (ribosomal protein S19)
- FUS (FUS DNA/RNA binding protein)
- NCOR2 (nuclear receptor corepressor 2)
- RPL31 (ribosomal protein L31)
- PGK1 (phosphoglycerate kinase 1)
- RPS21 (ribosomal protein S21)
- GNB1 (G protein subunit beta 1)
- PTPRN2 (protein tyrosine phosphatase receptor type N2)
- ELL2 (elongation factor for RNA polymerase II 2)
- TPM2 (tropomyosin 2)
- BRD2 (bromodomain containing 2)
- PTMA (prothymosin alpha)
- STAT3 (signal transducer and activator of transcription 3)
- RACK1 (receptor for activated C kinase 1)
- UBAP2L (ubiquitin associated protein 2 like)
- BSG (basigin (Ok blood group))
- MTHFD2 (methylenetetrahydrofolate dehydrogenase (NADP+ dependent) 2, methenyltetrahydrofolate cyclohydrolase)
- RPS14 (ribosomal protein S14)
- RPL37A (ribosomal protein L37a)
- SEPTIN2 (septin 2)
- KLF7 (KLF transcription factor 7)
- TCOF1 (treacle ribosome biogenesis factor 1)
- HDAC4 (histone deacetylase 4)
- ZNFX1 (zinc finger NFX1-type containing 1)
- SON (SON DNA and RNA binding protein)
- NCAPD2 (non-SMC condensin I complex subunit D2)
- MARCHF4 (membrane associated ring-CH-type finger 4)
- ANKRD11 (ankyrin repeat domain 11)

Decreased expression (100):
- GAPDH (glyceraldehyde-3-phosphate dehydrogenase)
- TFPI2 (tissue factor pathway inhibitor 2)
- ERO1A (endoplasmic reticulum oxidoreductase 1 alpha)
- HSP90B1 (heat shock protein 90 beta family member 1)
- HSPA5 (heat shock protein family A (Hsp70) member 5)
- KDM2A (lysine demethylase 2A)
- NIPBL (NIPBL cohesin loading factor)
- SLC2A3 (solute carrier family 2 member 3)
- SMCHD1 (structural maintenance of chromosomes flexible hinge domain containing 1)
- RPS2 (ribosomal protein S2)
- ASH1L (ASH1 like histone lysine methyltransferase)
- TAS2R14 (taste 2 receptor member 14)
- GOLGA4 (golgin A4)
- WDPCP (WD repeat containing planar cell polarity effector)
- ANKRD12 (ankyrin repeat domain 12)
- PRKRIP1 (PRKR interacting protein 1)
- ZCCHC7 (zinc finger CCHC-type containing 7)
- PREPL (prolyl endopeptidase like)
- JMJD1C (jumonji domain containing 1C)
- PDIA3 (protein disulfide isomerase family A member 3)
- GBE1 (1,4-alpha-glucan branching enzyme 1)
- ARID2 (AT-rich interaction domain 2)
- MBD5 (methyl-CpG binding domain protein 5)
- KTN1 (kinectin 1)
- RICTOR (RPTOR independent companion of MTOR complex 2)
- CANX (calnexin)
- ITPR2 (inositol 1,4,5-trisphosphate receptor type 2)
- XPO1 (exportin 1)
- MKLN1 (muskelin 1)
- ZNF638 (zinc finger protein 638)
- TOP2A (DNA topoisomerase II alpha)
- ERRFI1 (ERBB receptor feedback inhibitor 1)
- RTN4 (reticulon 4)
- CAMKMT (calmodulin-lysine N-methyltransferase)
- ZNF292 (zinc finger protein 292)
- ZNF207 (zinc finger protein 207)
- GOLGB1 (golgin B1)
- MAP4 (microtubule associated protein 4)
- FNIP1 (folliculin interacting protein 1)
- NOP58 (NOP58 ribonucleoprotein)
- MDGA2 (MAM domain containing glycosylphosphatidylinositol anchor 2)
- GPHN (gephyrin)
- ZBTB20 (zinc finger and BTB domain containing 20)
- TANC2 (tetratricopeptide repeat, ankyrin repeat and coiled-coil containing 2)
- SCAF11 (SR-related CTD associated factor 11)
- BBX (BBX high mobility group box domain containing)
- SBF2 (SET binding factor 2)
- NF1 (neurofibromin 1)
- RB1CC1 (RB1 inducible coiled-coil 1)
- MNAT1 (MNAT1 component of CDK activating kinase)
- PRELID2 (PRELI domain containing 2)
- PPME1 (protein phosphatase methylesterase 1)
- USP34 (ubiquitin specific peptidase 34)
- TM4SF1 (transmembrane 4 L six family member 1)
- LRPPRC (leucine rich pentatricopeptide repeat containing)
- RSF1 (remodeling and spacing factor 1)
- BIRC6 (baculoviral IAP repeat containing 6)
- ZFR (zinc finger RNA binding protein)
- AP2B1 (adaptor related protein complex 2 subunit beta 1)
- MON2 (MON2 regulator of endosome-to-Golgi trafficking)
- KMT2E (lysine methyltransferase 2E (inactive))
- TMEM263 (transmembrane protein 263)
- AKAP9 (A-kinase anchoring protein 9)
- FCHSD2 (FCH and double SH3 domains 2)
- IGF2BP3 (insulin like growth factor 2 mRNA binding protein 3)
- NAMPT (nicotinamide phosphoribosyltransferase)
- ARID4B (AT-rich interaction domain 4B)
- SRP54 (signal recognition particle 54)
- RALGAPA1 (Ral GTPase activating protein catalytic subunit alpha 1)
- TAX1BP1 (Tax1 binding protein 1)
- PPP2R5E (protein phosphatase 2 regulatory subunit B'epsilon)
- RBM25 (RNA binding motif protein 25)
- ITGA2 (integrin subunit alpha 2)
- HELZ (helicase with zinc finger)
- SRP72 (signal recognition particle 72)
- PDIA6 (protein disulfide isomerase family A member 6)
- SOS2 (SOS Ras/Rho guanine nucleotide exchange factor 2)
- IKBIP (IKBKB interacting protein)
- DHX36 (DEAH-box helicase 36)
- SEPTIN7 (septin 7)
- ANKIB1 (ankyrin repeat and IBR domain containing 1)
- PPP4R3B (protein phosphatase 4 regulatory subunit 3B)
- TFG (trafficking from ER to golgi regulator)
- SUCO (SUN domain containing ossification factor)
- BRWD3 (bromodomain and WD repeat domain containing 3)
- SLMAP (sarcolemma associated protein)
- RBM39 (RNA binding motif protein 39)
- TMEM165 (transmembrane protein 165)
- ACAP2 (ArfGAP with coiled-coil, ankyrin repeat and PH domains 2)
- BPNT2 (3'(2'), 5'-bisphosphate nucleotidase 2)
- AFF3 (ALF transcription elongation factor 3)
- ZFC3H1 (zinc finger C3H1-type containing)
- BRWD1 (bromodomain and WD repeat domain containing 1)
- SEC24A (SEC24 homolog A, COPII component)
- GLO1 (glyoxalase I)
- DEK (DEK proto-oncogene)
- TUT4 (terminal uridylyl transferase 4)
- MIS18BP1 (MIS18 binding protein 1)
- KDM7A (lysine demethylase 7A)
- RSRC1 (arginine and serine rich coiled-coil 1)
